# AE-56-SL06_10uM

Organism: Homo sapiens
Source: Harmonizome dataset NIBR DRUG-seq U2OS MoA Box Gene Expression Profiles
Set type: drug perturbation
Association: gene-drug perturbation associations by differential expression of gene following drug perturbation
Measurement: gene expression by RNA-seq

Dose=10uM, 4,5-Dibromo-2-(m-tolyl)pyridazin-3(2H)-one, SOD1 gene inhibitor targeting SOD1 (Novartis, 24997402)

Increased expression (1092):
HSPA1A, RPS2, FRG2, TMBIM6, MT2A, VIM, MT1E, RPL4, TMSB10, AIMP2, RPL37, RPL7, OCIAD2, TOMM5, NDUFA6, HSPA6, RPL36AL, ATP5F1E, RPS24, POTEF, CD63, RNASE1, RPL26, POMP, S100A10,
FRG2B, LDHB, RANBP1, RPS13, EIF1, YWHAB, RPL9, FOSB, RSL24D1, RACK1, TUBA1C, SLIRP, BTN3A3, RPL22, EEF1B2, RPL19, TARDBP, XAGE1A, RPL31, PSMB1, HSPE1, CCT5, RPS6, ATF4, NACA,
SSR3, RPL35A, NME1, RPA3, BOLA3, TPT1, HOXD1, FRG2C, RPS3A, PDCD5, UBC, PSMB3, CCN2, ERH, SNRPD3, EIF3K, RPL38, EEF1A1, NDUFA12, MYL12A, RPS4X, ANXA2, SLC25A21, HSP90AA1, FTH1,
TYMS, NDUFC1, CLIC1, GPN1, RPS20, SLC25A5, PSMA2, PSMB2, IER3, SELENOW, GADD45B, MRPL51, PSMA7, CACYBP, MDH2, RPL23, COX5A, UQCR10, GTF2A2, EBNA1BP2, MYL12B, ATP5MC2, SOD1, PPIB, TNF,
PCNA, EIF3L, TXNDC17, MAD2L1BP, MMP10, B2M, SUB1, RTRAF, TUBB6, LDHA, NME2, NDUFV2, UQCRFS1, SERF2, TUBA1A, SNAI1, SNRPF, NDUFC2, HEXIM1, PSMB4, UFD1, IER2, SKP1, GSTO1, ATP5PF,
CDKN3, SRSF2, MRPS18C, ARF4, IER5, RPS27A, ADM, MTCH2, PFDN2, ELOC, CENPN, RGS2, ATP5PD, KPNA2, DDX5, SRI, RAN, SRP72, MMP3, PSMA5, PTGES3, PSMA3, DBI, PPA1, NSA2,
HSPA1B, COX7B, GGT1, PFDN5, PABPC1, NDUFB8, ATP5F1C, CD59, LSM3, GADD45A, SEC61G, TUBA1B, DHX9, TXN2, ATP5PB, PEBP1, FN1, SRFBP1, HSBP1, LRRC37B, RBX1, SPCS1, CTSC, ACTN1, SRSF7,
FRMD6, NDUFB6, MCFD2, NDUFB4, S100A11, BUB3, NPM1, MRPL21, CCDC121, ID2, HSPA8, SGK1, CCT4, EIF3M, RPS8, FKBP3, LSM5, PPIF, RAB11A, NUDT21, SNRPE, ARC, AHCY, RPL12, RTN4,
SPCS3, PSMD7, DSTN, EIF4G2, RPL29, RCN1, TMED10, SLC7A5, COX6C, GLRX, CDK2AP1, CCT6A, NQO1, MYC, HBA2, RPL35, TNFRSF12A, SEC61B, HEBP2, CCT2, DDX10, OSTC, PRDX4, PA2G4, PPP1R15A,
SOD2, RPL14, DNAH10, NDUFC2-KCTD14, ATP5F1B, MRPL33, NDUFAB1, FOS, HSPE1-MOB4, LOC102724023, UBE2V1, SNRPD2, NME1-NME2, YBX3, MRPL15, MPLKIP, RAB5IF, CBX3, FLII, SH3BGRL3, ATP5MC3, PCDH8, SAP18, PPP3CA, CIAO2A,
NOL7, TMEM14A, DPM1, CAV1, PAGE2B, HNRNPH1, SSBP1, RPS23, DUT, SNAPC1, CALM1, CNIH4, RPL15, PTTG1, RPL5, SYNJ2BP-COX16, C1QBP, NOP10, TXNL1, TATDN1, UBE2D3, VPS29, COX20, PFN1, ATP6V0E1,
CWC15, RPL36A-HNRNPH2, CSNK2B, COX7C, PCMT1, SLC38A1, HSP90AB1, ACTG1, PSMD14, DGUOK, EMC3, PAGE2, PYURF, ATP5ME, RAD51C, ATP1A4, TMEM167A, HNRNPF, CDC42EP1, SDHB, PDCD2, PSME2, NDUFB2, LARP1, RXYLT1,
MRPS17, PTTG1IP, CA2, MRPL40, SRSF3, EID1, TMEM258, UBE2T, HSPD1, RPL26L1, ATP5MF, PCNP, HNRNPDL, MIS18A, ANXA1, HINT1, GOLGA4, MRPL32, COX17, EIF3F, COXFA4, TUBB2A, AK2, RHOA, CD44,
MRPS15, ZFAND2A, NAA50, GART, VDAC1, TGM2, SRGN, BEX2, CCNB1, HBA1, SF3B6, HYPK, UQCRB, PHLDA2, EIF5, VTI1B, LBHD1, DDIT3, ATP5PO, ATIC, THOC7, ATG3, MPP4, CNBP, DUSP12,
MMP1, PDHB, MYO5B, MRPL18, GCNA, FDPS, MRPS16, EXT1, SAR1A, ERO1A, FOXD1, TXNRD2, RPL6, ALDH9A1, PDIA6, CMSS1, UQCRQ, HSPA9, SLC25A3, HMGB2, PRAME, SUN3, RPN2, CCL26, CISD1,
COX6A1, GNG12, BAG2, POLR2K, MKX, MMADHC, SPARC, PABPC4, MTHFD2, TIPRL, PEA15, ID4, MRPS30, RNF11, DLL1, IRAK1, RNASE7, ITGB5, AREG, HRNR, ATP5IF1, COX4I1, GMNN, TIMM9, TCP1,
NDUFS6, FBXO17, RPL27, PSMG1, MFAP5, UBE2D2, PTRH2, PPP1R42, GTF3C6, EMG1, NDUFAF2, RHOB, EXOSC3, JUN, BTG3, AVPI1, CMC2, GHITM, LPXN, THBS1, URI1, MCTS1, CD164, POLR2G, GLIPR1,
SET, ETFA, SF1, EEF1E1, CNPY2, RPS25, NDUFS5, CITED2, UCHL3, SFT2D1, CNIH1, SRPRB, RGS16, RPL7A, RUMY3, ITM2B, NXF1, NDUFS4, REEP5, NCBP2AS2, MALSU1, RFPL4A, MRPS6, LTAP1, EIF5B,
NUDT5, SEM1, PSMD6, NBEAL1, CERS6, BFAR, MFN2, NAA20, NANS, RNF181, PSMB7, CFAP20, MAD2L1, NFU1, CDC20, SCG5, PTX3, NDUFB3, TMEM123, C12orf75, NHSL2, GLRX5, ZCRB1, COX7A2L, CHCHD7,
RPL23A, MT1H, MAIP1, PTP4A2, CCT8, PSMC2, SDHD, TFG, SUMO1, DCUN1D5, FUBP1, PLEK2, GGH, TRMT112, COA6, PREB, SIKE1, ALG5, SYPL1, DCAF13, CSKMT, CHCHD1, BAMBI, MRPL47, TMEM33,
MRPS35, PAWR, LRR1, NDUFS3, ALCAM, SNU13, EZR, ATP1B3, EIF4A2, SEC11C, PPIH, NRG1, NR4A2, COPS3, LETM2, HNRNPK, XRCC5, FBXO22, RCAN2, EID3, RFPL4AL1, MRPS22, NOP58, CAMLG, ZFP36L1,
ZNF207, VSTM1, ENY2, PPP1R2B, MT1X, CYCS, SRSF10, SRP19, PSMA6, PRDX5, ESM1, MDH1, PPIA, RALA, PSMA1, PTS, SMIM20, BRIX1, CALD1, ETV4, CCNH, KDELR2, PDCL3, METTL5, UBE2N,
TNFAIP8, LEPROTL1, PCBP1, PAICS, TUBA4A, TIAL1, TMEM59, COPS8, FAM241B, COPS5, ITGB1BP1, FAM162A, CHURC1-FNTB, KLF10, DLL4, AP3S1, SLC20A1, SPOCD1, TP53RK, NDUFB1, SMIM26, C8orf76, TAMM41, WTAP, TMEM43,
LAMTOR3, TUBA3C, SGPP1, RWDD1, NFKBIA, ALG3, RSRC2, MSN, ATG12, NMRK1, ABRACL, PRDX3, MAGOHB, VCL, APIP, MAPK6, UFC1, TXNDC9, BZW2, TMA7, CEBPG, EMC8, MRPL35, EXOSC1, RNF7,
MRPL3, HMGN3, DIABLO, ATP6V1G1, SBSN, BLOC1S2, MAP1LC3B2, EEF1G, BCL2A1, CAMTA1, PDHA1, YTHDF1, HMOX1, DNAJC19, CTPS1, MAP2K3, TIMM8A, EIF3H, RBM39, EIF3E, MAP1LC3B, AEN, TMEM14C, WDR77, PPP1R14B,
EIF3D, FGFR1OP2, PCID2, NASP, PITHD1, SNX3, RPF1, CDV3, COL6A1, GTF2B, RPP40, SPTBN1, TRAM1, GRSF1, GTSF1, NIFK, KCNH8, FZD8, SNRPG, LGALS3, OCIAD1, PSMG2, CNN3, PTPRF, MSX1,
UROD, LSMEM1, SMAGP, GMPPB, MTERF2, HNRNPUL1, SUGT1, ZNF622, DCLK1, ZNF547, TPM3, NUP54, YTHDF2, EIF2B2, INSL4, MKKS, TOMM6, FAM216A, SMARCC1, CCDC86, RBBP8, ID3, MRPL39, RBIS, DHFR,
CCNA2, METTL18, ARPC5, MIMS1, BCCIP, CUTA, ATP5MF-PTCD1, SIGMAR1, CCZ1B, CAVIN2, MAGEB2, PELO, GTF3A, BCL2L2-PABPN1, AHCYL1, YBX1, HBEGF, RPL3, MRPS33, CXCL3, PMAIP1, UQCRH, NKIRAS1, MOB1A, AP1AR,
GSTP1, SHISA2, CBX4, CPSF6, MYO19, GLRX3, FLNC, NSMCE4A, ARPC2, AXL, SMAP1, ASF1A, ACLY, SAE1, PIM3, DRAM1, SLC43A3, CHMP5, RAB10, SREK1IP1, BAG3, TRA2B, HIF1A, PXDN, RIDA,
YWHAQ, PTBP1, AMIGO2, BNIP3, LSM1, GNPNAT1, PSMD11, FRG1, TENT5A, RPS21, CDO1, SEPTIN9, SERPINE2, MTERF3, MRPS27, EXOSC9, COTL1, NUP85, VCX2, ESD, HCFC1, CLEC1B, MAP3K13, DAZAP2, BRD2,
NACA2, CHAC2, YIPF6, BDNF, VBP1, ANGPT2, MRPL1, NFKBIZ, ARL14, RUMY1, PFN2, SERPINA1, PSMA4, SYNE1, PPT1, KCMF1, PET100, PNO1, ATRAID, NDUFA1, UTP4, RTL5, KIFC3, ATF3, HIKESHI,
FGF1, PROCR, NOP16, RPL17-C18orf32, UBE2S, RPL11, BTG1, CENPW, EMC4, ARL6IP1, HNRNPH3, RAB13, ARPC3, DAD1, PLAAT1, PAPOLA, COMMD3, NUP35, PON2, HMGN2, MOGAT1, TM2D1, CHRNB1, LIMA1, NUPR1,
SAAL1, TEX30, OSER1, NDUFAF4, CAPZA1, RNF114, OLA1, TMEM184B, HERPUD1, ABCE1, BANF1, TMED2, MRPL19, UBE2E1, PDIA3, RIN3, CLIC4, TXNL4B, PPY, SERF1B, DTWD1, AK6, PPP2CA, NECTIN3, ARPC5L,
CAV2, CD47, MAP2K1, SELENOS, KLHL21, SLC5A6, TIMP1, UBL5, CXXC1, EIF2B1, ING1, PGRMC1, SELENOT, SPANXD, ARV1, MSANTD3, MRPL17, FTL, GGCT, VMA21, PSMD4, HACD3, TNFAIP8L2-SCNM1, PRKAR1A, UAP1,
ADIPOR1, CKS1B, LDLR, HLA-B, ADRB2, FDX1, GLRX2, COMMD10, SCPEP1, SH3RF1, B3GALT6, XPA, ABL1, DSEL, WBP4, CPSF7, DPY30, GABARAPL2, PPP1R2, EVA1A, B4GALT2, TAF1D, ETV5, SAP30, FANCB,
SPRR2D, PDZD11, TRIAP1, MRPL13, GRPEL2, PLGRKT, ARMCX1, CEBPZ, ETF1, RPP38, HOMER1, PPP1CC, SPART, MCUB, RPS27L, PLRG1, ORC6, TUBB2B, RAMAC, C1orf52, TRIB1, DEMA1, CRY1, CFAP36, GPR176,
YEATS4, CD9, GSTM3, PSTK, UBE2D1, MRPL37, TMEM70, SNRNP27, ELL2, PAIP2, METAP1, FAM177B, ZFP36, RPS29, EMC6, ITGA3, SLC6A15, NFE2L2, POLR3C, DDX56, SUCLG1, GSR, ARMCX2, MATN3, ERICH1,
RDH11, RCC1, UBE2V2, BCAS2, ENSA, SAV1, ARMC10, FABP5, KIN, SMIM30, HOXC8, WDR53, UBE2E3, AGPS, PIH1D2, ATP6V1D, TMEM14B, ELP2, SLC30A1, MYCT1, ANKRD13C, ATG5, FAM241A, INO80C, GTF2F2,
RDH14, SNRPB2, CAMK2N1, CBX6, CDK5RAP2, TMA16, TMBIM4, AK1, TXNL4A, TFE3, TTK, MED21, RNLS, MGST1, GNAS, DAND5, TMED5, DKC1, SBDS, NOTCH4, RTCA, LAPTM4A, DORIP1, RRAD, L3HYPDH,
TMEM170A, RMDN1, TOMM20, PSMC4, RPP30, RNGTT, UTP11, SUPT4H1, LRRC8D, RBM18, RIOX2, NARS2, SPCS2, DCAF12, GTF2H5, SLC33A1, LRATD2, CMC1, CENPQ, COPRS, FURIN, UBQLN1, NAV3, ZNF569, LHFPL6,
ZNHIT3, BLVRA, CAPN2, CBLL1, KLF5, PAIP1, HNRNPA2B1, BEX3, ADSL, HEY1, SACK1D, FBXO32, NOG, EMP1, PPP1R7, NUDCD2, CNOT7, PSME3, C14orf119, SRXN1, MAP3K8, MISP, LTV1, GCLM, PAK1IP1,
RAET1L, MPC2, RPL32, GDNF, SPIN2A, TMEM209, KIAA0408, AUP1, SERF1A, PLAA, DISP3, RPLP2, EXOSC8, TMED3, SRP14, YWHAG, CDK1, VGF, AGA, STC1, GNL3, COMMD8, GLTP, HPCAL1, ORMDL2,
SERP1, DDX1, CANX, HSPA14, COMMD3-BMI1, YIPF4, EML2, RND3, GANAB, CKLF-CMTM1, IL6R, MTX2, UHRF1, TMX1, PLP2, TMEM230, SEPHS2, CMPK1, ARFGAP1, TBPL1, C11orf96, FOXM1, TERF1, LACTB2, NAT8,
ELOA, EBAG9, PABPN1, CNN2, ACOX2, C11orf98, TIMM17A, CDC37L1, ZFAND5, CT45A5, PPRC1, GNL2, DCTN5, ARMCX5, SLC25A46, CSTB, VDAC2

Decreased expression (1097):
LAMTOR4 DTYMK COX8A PDXK HDLBP CENPM RPL18 RPS3 RPS5 FDXR PDZD2 GSDMD VPS28 LOC112694756 PHPT1 RPS28 ANAPC11 VPS72 LGALS1 CST3 MRPL14 MVP ZNHIT1 CCT7 RABAC1
CLU A1BG EEF1A2 ARL2 RPLP0 FAM50A PACSIN3 IDH2 ECI1 TRAPPC1 METRN CCDC167 AP1M2 FES GSN MAGED1 MAGED4B FAAP20 MAGED2 LRPAP1 ASL SSC4D HSPB1 LMNA RPL18A
SLC33A2 NCAPH2 FIS1 BCL7C MYL6 SELENOM NAT14 PAFAH1B3 LAGE3 KRT75 KRT17 NDUFAF8 C19orf81 AP2M1 GAMT MXD3 POLR2L POLR2E ARF5 MPG RPL37A PPP1CA AP2S1 POLR2J TRIP6
METRNL GUK1 UQCR11 SLC12A7 RPS14 SNRPA NDUFA11 TMEM160 UBL4A LSM7 PMM1 SCAND1 SSNA1 MICOS13 OAZ1 ZDHHC12 CNPY4 C12orf57 NDUFB10 TMSB4X PPIE C1orf198 KRT8 MFAP2 BOP1
CAPNS1 DHRS2 SYNGR1 TNNI3 MRPL30 TUFM ROGDI UBXN1 TFDP1 C19orf33 COMMD4 METTL26 FOXP1 REXO2 CCDC12 RAD9A FADS2 SNX17 PCYT2 MRPS11 JTB GPX1 PSMC3 PTOV1 DNAJB2
AFG3L2 NDUFS7 RMND5B RASA4B SF3B5 NAA38 LAMA5 SLC22A17 SIVA1 TBCB CAMK1 DNAJC8 CALR GALK1 EXOC3 PRPF19 DEF8 MAF1 TNNT1 ZCCHC24 SDF2L1 PITPNM1 PHGDH SAFB PTCD1
MTG1 SDR39U1 PRPF8 RPS19 SERPINB6 PLCD1 ERI3 MAPKAPK2 MRPS34 HSD17B4 RBP1 HSD17B10 TBCD SNRPB SPTAN1 NT5C3B GNB2 EIF6 POMT1 CNPY3 HDGFL2 USP5 GSTZ1 UBA1 HAX1
CCS ATOX1 JUND MDK DGCR6L WNT6 GALE RPS15 UQCC3 HAGHL TSPAN4 ARHGEF40 NUBP2 SNRPN P3H1 STX10 WDR18 TMEM238 TIMM17B SELENOO KLC4 PLCXD1 NTHL1 PNKP ZDHHC24
PPP4C DDAH2 TCF25 PRAF2 PDLIM4 SAP30BP AP1S1 MAP2K2 WNT11 MIEN1 CYBC1 BCAR1 EIF4EBP1 CXCL14 SYNPO MVD SHISA5 CCDC24 HSPBP1 OXLD1 PTGES2 SNX8 DPM3 ZNF740 TPGS1
MEA1 DYSF CISD3 AKR7A2 SCRN2 CDC37 C1orf122 CDK2AP2 NEDD8 CHD4 EIF5AL1 KRT81 FOXS1 EDN2 CRIP2 FBXL15 GPS1 ZFPL1 RNF5 CARHSP1 B3GAT3 DCXR NAGLU TNIP2 MCRIP1
GSTM4 CSDC2 TLN1 HDAC5 SPSB2 GPC1 PCBD1 KEAP1 RPS27 NDUFV1 MAPK12 CCM2 GRN E4F1 SDHAF2 INTS11 CARD19 RBFA ARFRP1 ALKBH7 SFTPA2 NPPC ACADVL URGCP-MRPS24 BRICD5
DDX54 NF2 FLOT1 RTF2 RNASEH2C UNC13D TMEM132A INTS1 TACC3 WDR46 NENF PIKFYVE NME3 PDLIM1 TMEM9 SERPINH1 SPACA6 RANGAP1 YIF1B FXYD6-FXYD2 IMPA2 DPP3 RNF187 POP7 TOM1
LARP6 CTSH SLC25A1 TK1 CUEDC2 HYAL2 PRPF31 OBSL1 CPNE1 SCX INTS5 PPM1G DDX41 THOP1 POLA2 CHCHD6 DGCR8 MXD4 XRCC6 RPS9 ACAP1 YDJC APLP1 DMAP1 NT5C
CNFN BABAM1 MYDGF CKB RNASEH1 ATG4B QPRT HOMER3 MOV10 UNC45A F2R UBE2J2 CLDN4 MED24 CCDC85B ZNF749 POLD2 PTPRA ABCF3 P3H4 PLXNB2 SDF4 CD81 PARK7 PCOLCE
STK25 PHLDA3 ANXA6 SCO2 RRM2 DHCR7 GAS6 NSUN5 TP53I11 ESYT1 VAMP5 NDUFB7 FAM174C FBXW5 SMARCB1 MED25 ZNF580 GAPDH ERG28 ARFIP2 PPP2R1A NT5DC2 RPL8 CD70 ASPSCR1
GID8 NAP1L4 ECH1 TMEM222 NDUFA2 NELFE NAPRT CD2BP2 ZNF593 HACL2 EVL SPATA33 STARD10 PEF1 PTRHD1 POLD4 PAF1 UBE2C WDR13 MAB21L4 C1QTNF12 TSPO MAP1S HNRNPD VKORC1
SDC3 RPS18 ENO1 ERGIC3 ROMO1 THOC6 TSPAN31 MCM5 CORO1B COL16A1 SRMS VGLL4 HOOK2 HES6 NUDT14 VPS51 LOXL4 SPSB3 MVB12A CDK11A FIBP RPL28 TIPE1 DNLZ TCEA2
CENPF PRKD2 COMMD5 ZBTB45 TRAP1 IRF3 CRYAB MSRB1 TARBP2 MCM7 DSE REEP2 CINP UBTF XPO1 TRIM28 TSEN34 BCL2L12 FTSJ3 ETHE1 TRAF7 PIGT TMEM208 POLR2F NES
MTFP1 AGPAT2 SYTL1 MRPL12 NINJ1 TNFRSF1A SIL1 EHBP1L1 PMF1-BGLAP FLNA SYCE1L LONP1 TEDC2 KLC1 NPLOC4 OLFML3 PPDPF OGFR ATP6V0D1 ZNF90 ARL4C ACOT7 CTSL PLEKHG3 PDLIM7
FOXO6 SHARPIN IFT22 RPN1 CD320 NPDC1 PIH1D1 CSNK1E BIRC7 DCTN2 VAC14 KCNIP3 UBB CHID1 GRIPAP1 GET4 DYNLRB1 RTL8C FUOM EPHB3 SCD POLE CD151 FHOD1 MIB2
ASAH1 TRPC4AP TRMT2A APBB1 MFGE8 RNF138 NONO NTMT1 SUN2 RING1 RNPEP FASN CHMP6 ASMTL AP5B1 LRRN1 PSMB5 RRP1B PFKL C1orf53 MMACHC LAMP1 DDTL NNMT FAM168B
MINDY4 PDCD7 FIBCD1 UPF3A DOCK6 TNNT2 VPS16 CLIC3 PSMD3 RAB34 EFNA4 SERPING1 AP2A1 USP22 CLTA CREB3L4 TAGLN MED16 TGFB1I1 LSR PNPLA6 RAB11FIP4 JOSD2 SLC66A2 DBNL
RPS10-NUDT3 CIRBP TSTD1 MTA3 CTDSPL NUDT8 PRMT2 MMP14 DNPH1 ZSCAN2 TRIP10 TBC1D1 ABLIM1 MICALL1 DCTN3 SAC3D1 RIPOR1 PMPCA TWF2 AURKB ATP6AP1 RPS6KB2 SDC1 BABAM2 FSD1
PKIG FANCA MEPCE FASTKD4 TANK AP4M1 PACS2 AGTRAP HRAS CCDC102A BIRC5 PMEPA1 TMEM214 PPP1R13L ACYP2 NXN ZCCHC17 DDB2 SCAMP3 CACFD1 NECTIN2 DTX2 PPP1R9B NDUFA7 EIF3C
TUBG1 NCKIPSD LMF2 SUPT5H RHBDD3 NR2F6 CDCA4 SNRNP25 SF3B3 ASB6 NUDT2 TUBGCP2 BRAT1 NUDT16L1 MKS1 NCSTN MAP4K2 NAT9 B9D1 COG4 TUBB4B PTK7 CCNI TMEM120A MAGED4
DIPK1B CIB1 SMG9 RUNX1 LHPP SREBF1 SEMA3B HIRIP3 MCM6 PPP6R1 DEPP1 FCGRT CTSD NADSYN1 PKMYT1 NIPSNAP1 HR BLVRB HSDL1 ALOX5 NSMCE1 STUB1 CHD3 RRP36 TRAF4
RPS10 PKM MCRS1 NECAB3 IFI30 LSM4 E2F1 GABARAP MOGS GPN2 MUC1 NDUFS2 PGP KRT10 PRDX1 EGFL7 TCP11L1 JPT1 GPNMB BCKDHA TRIOBP THEM6 RHPN1 IGFBP5 DHRS4
COMTD1 SPTB UBXN6 CDKN1C RARRES2 GCC1 INAFM1 CDK4 CCHCR1 CDC34 CPSF1 MMP24 ECSIT PRPF40B MCM3 KPTN ANKS3 SPPL2A DAXX TPM1 TCEAL2 LRRC14 LMNB2 PINK1 TMEM37
PCIF1 EHD4 GNB1L ATP5F1D SLC25A26 GPAA1 MZT2B RIMS3 SUV39H1 TMEM205 R3HCC1 PRPF6 DHX38 CUEDC1 CTXN1 TMUB2 NDUFS8 TUSC2 ZSCAN29 MICU1 FAM110A UQCRC1 ATP6V0C ZNF316 ZNF581
UCP2 RASSF7 UNC119B SUMF2 DNPEP CLEC11A YIPF3 RPP25L DNAJC5 GNB1 SNRNP70 ACOT2 SLC39A3 CERCAM RPL36 NSDHL C1QL1 TNRC18 CCND3 PAQR4 RASSF4 MROH1 PEX14 CRABP2 TSPAN17
NUCB1 LUC7L DPEP3 GNPTAB GIT1 SKA1 PARD6G TRIM47 RTN4R IDH3B RHBDD2 TEDC1 AMDHD2 DHX30 ELMO3 TMED4 CYFIP2 C8orf82 TNIP1 PCED1A HBP1 NTPCR SLC29A4 SGSM3 AHNAK2
AAK1 PUSL1 ZNF579 TUBB FBXO44 KHK FRMD8 NUDT18 SMIM29 LMAN2 MECR MRPL49 WDR62 EFNA1 INTS4 DUS2 PFDN1 DUSP28 DHPS TBC1D2 ANAPC5 PDK2 POMZP3 PCSK1N HMGCL
GPX4 B4GALNT4 GTF3C5 SIPA1 OS9 SLC25A29 KCTD20 DENND10 FBXO2 MAGI1 SLC52A2 ATN1 RTCB FLYWCH1 GPRIN1 SDSL P3H3 FPGS SACK1H YJU2 PDE4A KAT8 SGTA ABCB9 MRTFA
HGS PCSK7 RNF34 ALDH16A1 TMEM53 UCK1 PLEKHF1 SCYL1 EEFSEC IRF2BPL RUVBL1 GLIPR2 POLD1 INPP5J PRR36 ENKD1 PIDD1 MIEF2 CCDC22 NIT1 PPM1F ACOD1 WRAP73 MFAP1 PI4KA
RRP7A SPG7 FUS SNTA1 PRR11 SNRNP200 CTSA DTD1 GSTK1 METTL22 JMJD8 OPA3 HMOX2 SERTAD3 UBL7 BCKDK VAMP2 DMAC2 FOLR2 SCAP TECR FAM20C ACTR1A YPEL1 GPR137
GKN1 NDUFV3 SMPD1 SUPT6H ABHD15 PKN1 UQCC2 PHLDB1 CALB2 C22orf39 CADM4 MAN1B1 FAAP100 CC2D1A MIA3 SMPDL3B ALDH3B1 TOP3B ITPA ADCK5 RGS12 AIFM2 UROS CDK5R2 SAFB2
BAG6 CCDC28B RUFY1 EPN1 RAB24 CBX7 ASS1 PAXX B9D2 CRELD1 HEXA PLPP2 CENPB ST3GAL2 SHISA4 DGAT1 APBA3 VPS4A SSH3 IFI27L1 IMPDH1 MEIS3 USP9X ATRIP PPP6R2
WNT5B IQSEC2 CKAP5 QTGAL SURF1 APOBEC3B RBM23 KDM1A NDUFA9 XRCC1 PXMP4 LRIG1 CENPX PGAM4 MZT2A P4HA2 ATPAF2 SLC39A13 ASXL1 PPAN-P2RY11 HRCT1 DPP7 WASHC1 BAIAP2L1 FERMT3
ZFYVE19 APOL1 MYBL2 YPEL3 TACO1 LACTB PLAC9 HIF1AN BMP4 MAPKAP1 SHC2 EDF1 OPLAH MICALL2 SLC6A4 SAMD11 IGFBP6 CLPP ISG15 WIPF1 DYNLL2 ORAI2 DECR2 MAP7D1 ADA
EEF2 TADA3 TOMM40 PINX1 CCND1 LMBR1 TTF2 CHAC1 WBP1 CPA4 MKI67 APEX2 PLEKHJ1 OPTN NCAM1 FKBP4 DDRGK1 ABHD4 SERINC2 LINC02762 EHD2 RPS16 SLC26A6 PRC1 ARHGEF25
FADD PGLS SLPI HADHA CHD6 RAB26 JPH3 MVK RNF24 LTBP4 GPR162 CDC42EP4 MARK4 KCNJ3 CHMP4B TRAPPC9 SNAPC4 THAP7 ZFYVE26 MRC2 MRPL54 RCE1 NCAPD2 LPCAT3 CDIP1
KLHDC4 VRK3 LUZP1 CRTAP FZR1 PFKM RPL22L1 USP7 REX1BD CSK PSORS1C1 ABHD12 CMTM3 PSMD8 PRMT2IP DCAF11 CHTF18 CCDC134 TRPV4 L1CAM HMCES WFS1 HAUS8 ZNF791 SGCA
NACC2 PROC LRRC47 STK11IP HM13 GLYCTK TMED1 HYAL3 RBM10 CDCA3 VPS39 CIAO1 TMEM38A HMX2 PJA1 LRTOMT RGL2 TEF RNF166 ACADS WDR24 ENO2 STAT2 ASIC1 DNAJC11
ARSA FAHD2B RECQL5 GPR108 MELK TKFC LMO1 ATAD3B TSSC4 NANOS3 STK11 UBOX5 MSI2 BIN3 MED10 MIMS2 PGM1 P4HTM FAM89B ABHD14A-ACY1 ACCS PRNP

Link: https://pubchem.ncbi.nlm.nih.gov/compound/24997402
